# Cell-essential genes in COLO 684

Organism: Homo sapiens
Source: BioGRID ORCS
Library: Human CRISPR Library v.1.1 (CRISPRn, knockout, Cas9)
Format: Pool, negative selection
Genes scored: 17995
Analysis: BAGEL
Hit criterion: Score.1 (Bayes Factor) > 0.0
Study: Behan FM (2019), PMID 30971826

Genes with a Scaled Bayesian Factor (BF) greater than 0 were identified as fitness genes (hits) for this cell line in this CRISPR screen. The modified BAGEL analysis computed gene-level BFs by the sgRNAs by averaging them instead of summing them. A 5% FDR threshold was used.

Hits (1599):
LSM5, RPS15, EIF1AX, PSMD12, PLK1, RPL10A, LSM2, CKAP5, SRSF2, SRSF3, PHB2, DDX56, MED11, GPN2, SRP54, SARS1, RPA3, ERH, AURKB, UBL5, TBC1D3F, SNRPF, SNRPE, SNRPD3, SNRPA1,
SMU1, SF3B5, SF3B3, SF3A3, RRM1, RPS7, RPS4X, RPS3, RPS29, RPS28, RPS14, RPS12, RPL5, RPL21, RPL19, RPL18A, RPL15, RPAP1, RGPD6, RAN, PSMA6, PRPF38A, PRELID1, POLR2C, POLR2B,
POLR2A, OTX2, SNU13, LRR1, LCE1E, KIF11, HSPA9, HSPA8, H2BC7, GSPT1, GPX4, FAM86B1, EFTUD2, CSE1L, CDC27, BCL2L2-PABPN1, ANKLE2, WDR33, POLR2F, RPL37A, RPS8, PHF5A, RPL11, QARS1, PPWD1,
MFAP1, SF1, SAP30BP, YRDC, PRPF19, CCNK, GTPBP4, ABCE1, POLD1, IMP3, CCT6A, NUTF2, RPL26, CWC22, SART3, UBA52, THOC2, SPC24, RPL3, RPL23, PUF60, DARS1, SNRPD1, ORC6, XAB2,
RPS23, SPC25, HNRNPH1, RPL31, MAGOH, RPL34, HINFP, UFD1, RPL13, CDK1, CFAP298, PSMA3, CDK7, PSMA2, CPSF3, ISCU, MCM7, PNPT1, AQR, ANAPC10, CTDP1, MED20, NARS1, RPA1, RPL6,
EIF3B, IARS1, PSMA5, MRPL45, OGT, RPS15A, U2AF1, COPB1, INTS11, LSM3, MED6, PHB1, TRAPPC3, TUBG1, PSMB6, NUP93, RBM39, RPL32, DHX9, SF3B6, SNW1, RNF20, RBMX, POLR2K, RANGAP1,
RPS11, POLR1F, POLR3B, TANGO6, RRN3, NPLOC4, NDUFC2-KCTD14, CDC23, RUVBL2, TUBGCP4, DYNC1I2, GTF2H3, DHX37, PSMA7, EIF4E, KIF23, MED4, TTC27, PCNA, UBTF, RGPD2, RPS19, PSMC4, GTF2B, SPOUT1,
CCT8, HMGCS1, PSMB2, YARS1, SEC13, EIF4A3, PHAX, CENPM, SEH1L, TINF2, BIRC5, RPL12, CDC7, CDC16, EXOSC6, COPB2, RPL27A, INTS4, GOSR2, SNRPG, WDR43, TRNT1, SLC16A1, CDC5L, MDN1,
PSMA1, WDR82, NSF, POLA2, PCID2, CLP1, RPS21, EEF2, RPS25, TCP1, SRSF7, PRIM1, CCT3, RPLP1, EIF3A, POLR2G, GTF2E2, HDAC1, PLA2G10, ESPL1, TOP2A, SNRNP35, SNRNP200, CHMP2A, MCM6,
YJU2, ECD, POLR3A, INTS2, EIF3F, TARDBP, ERCC3, DONSON, INTS9, RBX1, PSMC3, MAD2L1, POLR2H, NOP58, PSMD6, WDR3, CDC6, RPS18, TICRR, PSMD3, DTYMK, EIF3D, XRCC6, NUP160, RAD51,
KARS1, COPS6, SSU72, LSM7, RPS20, CTCF, DMAP1, CRNKL1, SUPT16H, AARS1, GPKOW, CREBBP, PRPF4, TXNL4A, U2AF2, RBM17, KIN, TRMT112, NCBP2, H3C14, EIF2B2, MAT2A, MCM3AP, RRM2, GTF2E1,
IGBP1, PSMB5, RPS27A, H3C13, RPS5, PSMD2, DUT, CENPW, BCAS2, PPP1R7, ATP6V0D1, CHEK1, DHX15, SKP2, ACTR10, RTF2, PSMB3, EXOSC9, SRSF1, RPL36, GINS1, NEDD1, NAA50, ZCCHC9, PRELID3B,
AAMP, NCBP1, COPZ1, ORC1, PSMC6, MCM2, NXT1, CDT1, FARSB, TUT1, DDX21, VCP, AFG3L2, CUL3, CENPK, TRAPPC8, RNF113A, RPL8, NIFK, LSM4, DHX8, CARS1, SLU7, HTATSF1, KPNB1,
NUP155, CDC123, SUPV3L1, PAFAH1B1, MYC, ELL, COPA, CDC20, RPF2, SDE2, ALDOA, TONSL, CENPN, TARS1, TFDP1, PELO, SNRPD2, PAM16, NOP56, LARS1, GTF2H2C, SF3A2, PSMB1, ALYREF, CDC26,
DDX20, PSMD1, DDX47, GOLGA6A, PPP1R8, EIF3I, RBBP6, SYMPK, THOC5, PSMD14, EIF5, EIF2B4, LAS1L, VPS28, MFN2, SMC3, HNRNPK, PAK1IP1, PSMD11, WDHD1, GABPB1, MED28, ERCC2, GABPA, UTP15,
POLR2E, KAT8, RPS9, DKC1, OPA1, POLR3H, RPS24, RUVBL1, GRPEL1, SNRNP25, MT1E, MED31, DDB1, RPLP0, RPL30, POLR2D, CENATAC, SUPT6H, KANSL2, TBL3, EXOSC3, PRPF8, HCFC1, EIF2B5, CHAF1B,
SNRNP27, BRF2, PDCD7, RSL1D1, DHX16, NKAP, PPP1CB, WARS1, PMPCA, SEM1, RFC4, BUD23, UPF2, RPL18, RPS13, POLE2, CDK9, INTS5, RPL27, CDC45, EIF5A, TTI1, SNUPN, RPL14, MTOR,
MRPL57, WDR75, DDX10, H2BC9, CHCHD4, THOC7, TIMM13, PLRG1, CDK11A, H2BC4, VPS25, TOP3A, MTIF2, LUC7L3, TUBGCP3, POLR2L, RFC5, USPL1, RPP38, RPL17, CSTF3, RPL4, TFIP11, PLK4, CENPC,
NUP133, PSMD13, CCT7, EIF5B, DDX54, BSG, COPS5, E2F3, GARS1, NAT10, FBXO5, PWP2, GTF2A2, GTF2F2, RNPC3, SON, MEPCE, MRPL48, TTC1, RCL1, TOPBP1, GPN1, DDX39B, LCE3D, CPSF2,
NAA15, DAP3, YKT6, DENR, H2BC15, EIF3M, PPIL1, VARS1, PPP4C, MZT1, RPL35, ALG1L1P, CTR9, NPIPA5, MCM5, SDAD1, EIF2B1, ATP6V0C, TERF1, RPS16, EIF3CL, RPL7L1, SF3B2, DDX18, MPHOSPH10,
CLSPN, SCFD1, EXOSC7, RCC1, NFS1, WDR70, PFDN2, SNAPC4, UPF1, BUD31, UTP11, RPSA, RPA2, USP39, SNRPB, PRC1, MTBP, EXOSC2, ANAPC1, SAP18, MRPL34, MED27, FNBP4, MIS12, PPP1R11,
TFAM, NUP50, TPX2, PMF1-BGLAP, SF3A1, SLC7A6OS, ETF1, MED22, ARCN1, SF3B4, COPS2, RARS1, MRPS11, PSMD7, POLR1B, EIF2B3, TPT1, MRPL41, YBX1, WDR1, RPL13A, PSMB4, H2AC17, SPDL1, UBE2M,
RAMAC, TNPO3, URI1, CEP55, MRPL24, BRIX1, NPM1, MED14, RPL23A, EIF6, MED30, CLNS1A, PRPF38B, DBR1, RPS2, TUBGCP6, SETD1A, RPL36A, HAUS3, CCT2, SNAPC1, SRBD1, NOL10, RAD21, CDC73,
KANSL3, EIF2S3, SYF2, NDC80, CCT5, WDR25, BYSL, COPS8, PPP2R1A, FARSA, MTREX, DDX41, UTP6, PSMA4, ANAPC5, ZNG1C, CYCS, NUP88, TSR2, NOL9, YAE1, CCNH, MRPL10, RPS6, PCF11,
GBF1, U2SURP, SNRNP70, SNAPC3, RIOK2, TAF10, EIF4A1, VCX2, VCY, SEC61G, ZNF431, ANAPC4, HSPE1, LSG1, COQ4, SGO1, RPL7, NOPCHAP1, CRCP, SMC4, TFB2M, UBA1, POTEI, NIP7, FIP1L1,
ESS2, PKM, PRPF40A, PNO1, TAF1, INCENP, LDB1, MRPS5, PPIA, XRN2, UTP20, RPL38, PSMB7, ABCB7, RACK1, MRPS25, MRPS10, NSA2, CACTIN, INTS8, INTS1, PPP1R15B, PRPF18, EEF1B2, CEP192,
PRAMEF6, TRAPPC11, SRPRA, KRTAP4-11, DHX36, SAMM50, H2AC16, PDPK1, SNIP1, RFC3, RPL35A, MASTL, HAUS7, EIF2S1, COX20, HNRNPL, RBBP8, SS18L2, POLR1C, KRTAP5-10, TPR, DNM1L, NRF1, ACTR6, RPAP3,
MRPL37, NOL7, TUBA1C, RAE1, PSMC2, KRTAP5-6, TIMELESS, NEDD8, DHDDS, MRPS34, SBDS, UBR4, WDR5, PRAMEF5, MMS22L, TMEM183A, KCMF1, WDR12, MARS1, RAD17, NRBF2, GPN3, H2BC11, HMGCR, SFPQ,
SACM1L, BANP, HDAC3, DNAJC8, PHGR1, H2BC3, TSG101, BMS1, ZNG1A, SUPT5H, NOP2, NUF2, MAK16, SMNDC1, TRRAP, UBB, GGTLC2, TUBGCP2, USP17L5, DNAJC17, DNAJA3, RPLP2, MRPS14, TXN, UBE2I,
ISY1, PPIL2, EIF1, SLC9B1, LSM6, NAA38, WDR36, MED21, SRP19, RBMX2, GINS2, SKA1, MRPS33, MRPS31, HAUS6, LTV1, SSB, IFITM3, PABPC1, DDX5, GPS1, BUB3, SLC30A9, PRPF6, PGAM4,
DHFR2, POLR2I, PCBP2, THAP5, NSL1, NMD3, UTP4, ATP5F1D, RIOK1, MLST8, CDK2, EXOC3, RHEB, HNRNPM, XRCC5, MICOS10, NUS1, ARL2, LCE2A, POLRMT, HEATR1, POP1, THOC1, PSMG4, MED17,
PSMC1, KRTAP4-2, H2AC14, SNRNP40, GUK1, PREB, SSRP1, SNRPC, MRPL47, EXOSC8, MRPL38, PDSS1, ARIH1, GTF2H2, AP2M1, TEX10, MRTO4, PISD, BTAF1, MRPL43, SMC6, KRR1, COXFA4, CCT4, ADSL,
POLD2, PDRG1, TUBGCP5, PCBP1, NUDT21, ARPC3, BRD4, SRSF11, ZNF830, SMC1A, PRMT1, RRP12, DDX59, PMPCB, MED10, POMP, SUCLA2, POLR3F, CRLS1, DSN1, MCM3, RFC2, DNAJA1, RRS1, POM121C,
KRTAP9-4, WDR18, TRAPPC5, SFSWAP, RASA4, NHP2, RRP7A, ROMO1, GTF2A1, SRRM1, NOP14, HAUS5, NUP214, KIF18A, WEE1, CNTNAP3B, MRPS18A, MRPL32, ANAPC11, ZNF407, OIP5, TOMM40, MRPS35, TOMM22, SLBP,
NDUFB9, MIX23, MAX, GTF2H1, RPAP2, AFG2A, DDX46, POP5, CDC40, MED12, CCDC174, DDX52, RPP21, NUP98, RBM25, SKA2, MRPL28, ISG20L2, CDCA5, NACA, TUFM, RNMT, MIMS1, HAUS8, RNPS1,
MRPL23, BACC1, ATP5MG, CTNNBL1, ESF1, PPAN, NUBP1, COPS4, GNL3, ENY2, LCE1A, MED7, ZNHIT6, ATL2, SMARCE1, CCNYL1, MRPL50, WARS2, ZC3H8, NRDE2, SURF6, EIF2S2, LHX4, AP1S2, ZNF335,
KRTAP5-11, TTF1, IK, DDX49, MRPL21, ARHGAP11A, PKMYT1, EXOSC4, GMPS, HIKESHI, SNAPIN, PNN, ACIN1, MRPS21, MED19, ZPR1, ZMAT5, COG3, NUP43, NDUFA6, SKIC8, RPP14, MRPL44, RPL22, PES1,
RSL24D1, MRPL30, TP53RK, POLE, METTL17, NDC1, EGR2, RPUSD4, SMC5, MRPS2, SCAF1, DEFB103A, NAA10, MCM10, CCNE2, MRPS27, EIF3G, NDUFB3, FSAF1, HSPA5, LYRM4, ZNF492, VMP1, CDAN1, SRRT,
BCCIP, UBA6, DUXA, COX7B, TRIAP1, PIGY, TAF6, UGT1A5, ELOC, CSTA, PABPN1, H3C15, CCDC59, ME1, RRP15, SMG7, ICE1, SBNO1, UQCRQ, ARMC7, MRPL17, OTUD4, USP5, BCLAF1, YY1,
HNRNPC, TRAPPC1, MED9, DAD1, POLA1, ATP6AP2, GGTLC1, DDX11, GTF2IRD2B, NUP58, GNL2, UBA2, ARF4, SRCAP, HYPK, TRMT11, NOL6, BANF1, YWHAE, ZCRB1, H2AC6, AATF, MRPS16, CHCHD3, VPS18,
MCRS1, TAMM41, UQCR11, ICE2, PPIL4, RACGAP1, SPEF2, SPDYE1, FCGR1BP, RMP64, SLC2A1, MED18, ZNF486, NUCLEOLIN, SMC2, NUP85, CHMP3, NGDN, BNIP3, ZNF705G, RHOQ, CHMP7, NUP188, GTF3C1, ZNF43,
USP12, EIF3C, MCTS1, USP10, ZNF141, DDX27, EIF5AL1, CCDC66, THRAP3, MED29, PGAM1, POLR3K, COG1, RTF1, KANSL1, NDUFS8, 729574, FAM32A, SEPHS2, CELSR2, FKBP1A, ATP5PF, MTRF1L, SF3B1, GTF2F1,
BET1, DCTN2, LCE2C, MRPL40, MRPS22, NCAPG, ORC4, NOC2L, THOC3, IMP4, INTS13, UBE2C, RPL24, UBE2L3, NOTCH2NLA, PMF1, DDX6, RNGTT, ATP5F1C, RPS10, DSCR4, AFG2B, CD86, PAXBP1, LCE1F,
INTS10, MRPL46, INO80, ATP6V1A, LCE2D, ATP5MGL, DCTN6, ACTL6A, TTF2, RCOR1, UXT, TRAIP, TBCD, HMCN1, RPL37, PTP4A1, MCM4, TRAPPC2, LONP1, DNTTIP2, HK2, PRR13, RBM22, BRCA1, GFM1,
FBL, PGD, ANKRD11, CENPT, RBBP5, NARS2, H2BC13, CMC1, WNT6, MRPL27, DDX17, DHFR, MRPL4, RPP25L, COX6B1, MRGBP, RABGGTB, CDC37, NFATC2IP, NUP153, RUMY4, COQ2, OTOP1, NAPG, HEPN1,
CENPI, ZBTB35, RMI1, ZNF585B, KIF4A, UQCRFS1, RAD52, SUB1, YME1L1, SUGT1, GEMIN7, POP7, ISCA2, UBE2V1, SAE1, DYNC1H1, TGS1, TRIM48, INTS14, OGDH, TSR1, RAD9B, WBP11, BTF3L4, POTEJ,
NOP16, BUB1B, LGI1, ACAP2, CNOT7, MIXL1, ZNF658, MRPL36, NDUFA8, NDUFAF4, MLLT3, GINS4, ACTR2, AIFM1, CCNB1, MRPL20, WAC, TUBA1B, SASS6, NAA25, ZNF501, TVP23C-CDRT4, SUGP1, RPP40, ATP5F1B,
H2BC6, STK3, BRD8, GATB, CHCHD1, DHX33, CENPE, INTS6, RALA, LIN52, MRPL9, TIPIN, BARD1, MRPL11, TAF12, SRP9, OXA1L, TRAPPC13, ABCB5, POLR3E, MRPS12, LETM1, CFAP20, RBMXL1, HJURP,
DYNLRB1, RCN2, NFYC, RABL2A, MARS2, ATP5PB, EXOC1, ELAC2, RRP8, RPE, GOT2, NOP9, FCF1, NSMCE3, H2BC8, DNAJC19, WDR77, LAMTOR3, NDUFA13, MVD, MRPL55, MRPS18C, NDUFB7, UTP25, SEC61A1,
SRSF6, MSTO1, PRKACA, PPP1R2, SMG1, CIMIP1, DDX55, INTS15, PPP2R2B, ZNF705D, PPIE, PCYT1A, GGPS1, TPI1, SMARCB1, COX17, PSTK, ZFP28, RPL7A, USP15, HAUS4, GEMIN5, NVL, COX5B, KIF14,
ATP5MJ, MTPAP, SPCS3, EEF1G, MRPS30, SCGB1C1, H2AC12, XRCC4, ATP6V1D, GLE1, ABHD17A, NUP107, GEMIN6, NOM1, NOL8, RBM14, NLE1, UTP18, NDUFAF1, SSX4, EAF1, MAD2L1BP, DEFB129, GEMIN4, SCARF1,
ABT1, ALG11, INTS3, RBM8A, ZNF207, SGCD, SOX4, ANAPC2, SUZ12, RAB1A, H2AC15, TCEAL9, SEC16A, RFT1, ISCA1, RPP30, STX18, ARGLU1, SLIRP, SPOP, ASCL2, ISY1-RAB43, TUBG2, LRPPRC, FAM133A,
BTF3, H2BC17, GMNN, AURKAIP1, CMC2, GFER, DR1, HBS1L, RRP9, POU5F1, TAF11, AHSA1, H3-4, EXOC2, ZNF69, UBE3D, DYDC1, BTBD7, RPF1, CRKL, CPSF1, DNAAF10, ZNRD2, TMA16, AMY1B,
BOLA3, CLTRN, MRPS9, EFL1, LYRM7, UTP14A, EBLN1, NGRN, FAU, RRP1, METTL14, DDX23, MRPL3, CFAP97D1, SMCHD1, SMARCA5, ZBTB41, SPANXN3, TCERG1, NUFIP1, TADA2A, PPA1, PPP1R26, KRT8, POT1,
SPRTN, PPP1CA, NUP54, TEX19, SVIP, MPHOSPH8, ERI1, ZC3H18, UBAP2L, MRPS26, SKAP2, CFAP47, MRPL12, NUDC, DDX24, SCG5, LDHA, HIGD1A, NUP205, CCDC9, ALDH9A1, LTF, PPAT, NCAPH, CENPA,
MPV17L2, ITGAV, SDHC, RMND1, TCEAL7, CEP135, NDUFB10, ARHGAP35, PPP3CB, PCMTD1, NAA20, TMEM68, GABARAP, RNF11, TELO2, SELENOK, MICOS13, RAD1, LAGE3, GPI, YWHAZ, KLF16, DCP2, YTHDC1, DROSHA,
MRPL16, RABL3, POLR1H, SMG5, TIMCC, KIFBP, TTI2, FOLH1, DRD5, EXOC7, METAP2, DLK1, AMPD1, ARHGAP11B, LCE5A, PRP4K, TRA2B, CIAPIN1, BRAP, ATP6V1B2, ARHGAP24, RFC1, THAP1, RMP24, TTC19,
XPNPEP3, CDC42, GTF3C4, LYRM2, ITSN2, PYROXD1, NCK1, CCDC148, MRPS24, DAP, RBM19, PIK3CA, PAGE2, EOLA2, UGGT2, EIF4ENIF1, FCER1A, AURKA, CYP3A43, RPL22L1, NSMCE2, COPS3, EHMT2, TTK, CDCA8,
SENP6, BRAF, SDHD, TAF7, CIAO3, UBE2NL, MRPL22, NPAT, EXOSC5, ACTG1, PSMD8, ZRSR2, HAPLN2, STN1, TXNRD1, MRPL35, LPGAT1, AZI2, GPSM3, MAPK15, SRP68, PIGB, REV3L, POLR1A, EBNA1BP2,
CRCT1, TOMM20, H2AJ, ERCC4, NUMA1, TRIM61, CRIPT, NOA1, PARP6, YARS2, FAR2, EIF4E2, AVPR1A, TOR1AIP2, SLC25A40, TAF8, OSBP, RTEL1, TAF1B, TEFM, WBP1, ABLIM1, MAPKAP1, KERA, TRIM72,
KNL1, FECH, CENPL, UBE2D3, NOP53, YJU2B, PCBD2, MRPS6, DEFB121, CNOT1, RPS6KA4, DDX28, CA5A, MAGED4, SOD2, TAFAZZIN, PFKM, TRIM49D1, TOP1, NDUFC2, GNL3L, HGS, PTPN11, NUCKS1, HEXIM1,
ATP5PO, OLA1, GINS3, ACAD9, RTL8C, POP4, FAM185A, BUD13, DYNC2LI1, EIF3H, NXPE1, UBXN4, GPRASP3, NXF2, URB1, PELP1, KHSRP, ORC5, ADH5, ALOX5, SEC14L2, ILF3, ILF2, IFT52, ZNF212,
ETFRF1, HSPD1, SLC31A1, AGR3, DEFB105A, SLC19A2, PDCD6IP, PPP1R14B, RSPH9, PIK3CB, TAS2R10, RBM44, EDC4, MTMR2, YEATS2, RPAIN, UBE2Q1, SCAF11, ADAM32, ACLY, ZBED11, ISYNA1, HYDIN, TAF13, PSG11,
WDR83, BCAP29, NHLRC3, TFRC, MED8, NCKAP5L, FBLIM1, KCNJ9, MTNAP1, NDUFAB1, LMO7DN, ELP4, LZIC, RINT1, NDUFAF5, TGFBR1, C1S, HNRNPA1, RPL36AL, TAS2R46, LPCAT3, TDRKH, SARS2, KRTAP21-1

Cells: COLO 684 (Endometrial Cancer Cell Line)
Setup: Timecourse, 14 Days
Phenotype: cell proliferation
